Organism: Mus musculus (genes given as human orthologs)
Source: Harmonizome dataset RummaGEO Gene Perturbation Signatures
Set type: gene perturbation
Association: gene-gene perturbation associations by differential expression of genes across RNA-seq samples from NCBI GEO
Measurement: gene expression by RNA-seq

Increased expression (112):
ARHGAP19, PSMD8, TMEM86A, S1PR2, DYNLT2, MATK, SMPD3, MRAS, CCDC122, NECAP2, IL10RB, FAM241B, WLS, CKB, ADISSP, SLC18A1, ANXA5, RALGPS1, CLDN8, BOK, CXCL14, NUP107, PTRH1, PPARG, GAS6,
PLET1, CSTB, UACA, ZNF365, EIF4E3, ADAM11, PYROXD2, PCDH18, LYPLAL1, LCN2, PITPNA, RRAS, ITM2C, PAK1, HEXA, SPP1, SFTPD, P2RX2, OLFML2A, SMPDL3B, CDIN1, CALM1, PDGFA, EFEMP2, TMEM165,
MCM4, OCIAD2, NES, TCEAL8, BDKRB1, RAD51, DDAH2, TSPAN8, CNDP2, CCDC87, GPR12, CHMP2B, ARHGEF16, ARMCX2, YWHAH, DPPA2, EFCAB3, FKBP9, MCM5, TRIQK, PARD6B, RARB, TAGLN2, RAP1GAP, MYH15,
LGMN, SDCBP, PLD3, CTPS2, KRT8, LIG1, EVI2A, TMEM176A, RCN1, ANXA7, WFDC2, ADRA2B, TYROBP, CALM3, RASA3, CD83, FUCA2, PEA15, CDC42, FYB2, MAGED2, COL16A1, NIBAN2, CDC42EP1, COTL1,
MARCKSL1, WWP2, BACE2, PAPSS1, ESPN, ITGB5, AQP4, FLOT1, SPG7, TMEM132A, LIMS1, SSBP4

Decreased expression (54):
IRF6, MARF1, CABLES2, CHST4, RAPGEF4, SLC25A22, ADRA2A, MLXIPL, ARL5A, PREPL, FKBP5, DCAF10, CEP152, BTBD16, H3C13, TLE2, ALG11, BAALC, SCGB1C1, ULK1, LEPR, ECE1, HS6ST1, EEF2, CCND3,
USP6NL, NRBP2, CECR2, SLC38A2, EGFR, LIMS2, ERRFI1, TTC39B, CREBZF, SALL1, CHAC1, SLC17A2, FOXQ1, TEDC2, SLC3A1, CUX2, ASCL1, ATL2, GFRA1, FAM234B, KCNK10, LIFR, WBP1L, MCC, ZNF276,
ANGPTL4, GPR108, G6PC1, SMAD9

Gene set: GSE200352_4_v_0_pparg_mouse
f lf c liver gender female control mouse diet (34 weeks) disease state healthy vs f n ko liver gender female hepatocyte specfic ppargamma 16 weeks high fat diet (18 weeks) followed cholestrol fructose disease state non alcoholic steatohepatitis (RummaGEO, )
Study: GSE200352
Link: https://rummageo.com/term-search?q=GSE200352
